Organism: Homo sapiens
Source: Enrichr library LINCS L1000 Chem Pert
Set type: genes differentially expressed after treatment with a drug or compound
Resource: https://clue.io/

Up-regulated or higher (32):
- HOXC6 (homeobox C6)
- CXADR (CXADR cell adhesion molecule)
- CHEK2 (checkpoint kinase 2)
- ADGRG6 (adhesion G protein-coupled receptor G6)
- S100A7 (S100 calcium binding protein A7)
- KYNU (kynureninase)
- PBX1 (PBX homeobox 1)
- VWA8 (von Willebrand factor A domain containing 8)
- CD44 (CD44 molecule (IN blood group))
- ADAMTS1 (ADAM metallopeptidase with thrombospondin type 1 motif 1)
- PTCH1 (patched 1)
- NVL (nuclear VCP like)
- SNAPC5 (small nuclear RNA activating complex polypeptide 5)
- TUSC3 (tumor suppressor candidate 3)
- LPAR1 (lysophosphatidic acid receptor 1)
- NPDC1 (neural proliferation, differentiation and control 1)
- CDKN1B (cyclin dependent kinase inhibitor 1B)
- ITM2A (integral membrane protein 2A)
- AGAP1 (ArfGAP with GTPase domain, ankyrin repeat and PH domain 1)
- DCLK1 (doublecortin like kinase 1)
- RSL1D1 (ribosomal L1 domain containing 1)
- EHBP1 (EH domain binding protein 1)
- H4C3 (H4 clustered histone 3)
- LGALS2 (galectin 2)
- PDE4B (phosphodiesterase 4B)
- GNA15 (G protein subunit alpha 15)
- HSPH1 (heat shock protein family H (Hsp110) member 1)
- TIPARP (TCDD inducible poly(ADP-ribose) polymerase)
- MKKS (MKKS centrosomal shuttling protein)
- NR4A2 (nuclear receptor subfamily 4 group A member 2)
- CD163 (CD163 molecule)
- CCP110 (centriolar coiled-coil protein 110)

Down-regulated or lower (106):
- ADGRG1 (adhesion G protein-coupled receptor G1)
- ALDOC (aldolase, fructose-bisphosphate C)
- AOC1 (amine oxidase copper containing 1)
- AQP1 (aquaporin 1 (Colton blood group))
- BCL2A1 (BCL2 related protein A1)
- BHLHE40 (basic helix-loop-helix family member e40)
- BIRC3 (baculoviral IAP repeat containing 3)
- BMP1 (bone morphogenetic protein 1)
- CALR (calreticulin)
- CCL2 (C-C motif chemokine ligand 2)
- CCNG1 (cyclin G1)
- CD24 (CD24 molecule)
- CD58 (CD58 molecule)
- CD59 (CD59 molecule (CD59 blood group))
- CEMIP2 (cell migration inducing hyaluronidase 2)
- CFLAR (CASP8 and FADD like apoptosis regulator)
- CLDN3 (claudin 3)
- COL11A1 (collagen type XI alpha 1 chain)
- COL1A1 (collagen type I alpha 1 chain)
- COL5A1 (collagen type V alpha 1 chain)
- COL5A2 (collagen type V alpha 2 chain)
- COMP (cartilage oligomeric matrix protein)
- CPA3 (carboxypeptidase A3)
- CRELD2 (CRELD disulfide isomerase 2)
- CYP1B1 (cytochrome P450 family 1 subfamily B member 1)
- CYP51A1 (cytochrome P450 family 51 subfamily A member 1)
- DDIT4 (DNA damage inducible transcript 4)
- DEFB1 (defensin beta 1)
- DEPTOR (DEP domain containing MTOR interacting protein)
- DHCR24 (24-dehydrocholesterol reductase)
- DHCR7 (7-dehydrocholesterol reductase)
- EBP (EBP cholestenol delta-isomerase)
- EDN1 (endothelin 1)
- EFNB2 (ephrin B2)
- EGLN3 (egl-9 family hypoxia inducible factor 3)
- EGR1 (early growth response 1)
- EGR2 (early growth response 2)
- ENO1 (enolase 1)
- FADS2 (fatty acid desaturase 2)
- FBN1 (fibrillin 1)
- FDFT1 (farnesyl-diphosphate farnesyltransferase 1)
- FLNA (filamin A)
- GALNT2 (polypeptide N-acetylgalactosaminyltransferase 2)
- GDF15 (growth differentiation factor 15)
- GPX3 (glutathione peroxidase 3)
- GSTP1 (glutathione S-transferase pi 1)
- HES1 (hes family bHLH transcription factor 1)
- HMGCS1 (3-hydroxy-3-methylglutaryl-CoA synthase 1)
- HP (haptoglobin)
- ICAM1 (intercellular adhesion molecule 1)
- IDI1 (isopentenyl-diphosphate delta isomerase 1)
- IGHD (immunoglobulin heavy constant delta)
- IGHM (immunoglobulin heavy constant mu)
- IGKV1-5 (immunoglobulin kappa variable 1-5)
- IGKV4-1 (immunoglobulin kappa variable 4-1)
- IGL (immunoglobulin lambda locus)
- IL17RB (interleukin 17 receptor B)
- INHBA (inhibin subunit beta A)
- INSIG1 (insulin induced gene 1)
- ITGAV (integrin subunit alpha V)
- JCHAIN (joining chain of multimeric IgA and IgM)
- LDLR (low density lipoprotein receptor)
- LIPG (lipase G, endothelial type)
- LMCD1 (LIM and cysteine rich domains 1)
- LOXL1 (lysyl oxidase like 1)
- MARCKS (myristoylated alanine rich protein kinase C substrate)
- MICAL2 (microtubule associated monooxygenase, calponin and LIM domain containing 2)
- MMP2 (matrix metallopeptidase 2)
- MSMO1 (methylsterol monooxygenase 1)
- MX1 (MX dynamin like GTPase 1)
- NEBL (nebulette)
- NEDD9 (neural precursor cell expressed, developmentally down-regulated 9)
- NNMT (nicotinamide N-methyltransferase)
- NPC2 (NPC intracellular cholesterol transporter 2)
- P4HA2 (prolyl 4-hydroxylase subunit alpha 2)
- P4HB (prolyl 4-hydroxylase subunit beta)
- PDIA6 (protein disulfide isomerase family A member 6)
- PFKL (phosphofructokinase, liver type)
- PGC (progastricsin)
- PHGDH (phosphoglycerate dehydrogenase)
- PLOD2 (procollagen-lysine,2-oxoglutarate 5-dioxygenase 2)
- PRSS23 (serine protease 23)
- PSAP (prosaposin)
- RAB11FIP1 (RAB11 family interacting protein 1)
- RELB (RELB proto-oncogene, NF-kB subunit)
- SC5D (sterol-C5-desaturase)
- SCD (stearoyl-CoA desaturase)
- SDC1 (syndecan 1)
- SDC4 (syndecan 4)
- SERPINE2 (serpin family E member 2)
- SESN1 (sestrin 1)
- SFN (stratifin)
- SFTPC (surfactant protein C)
- SLC16A3 (solute carrier family 16 member 3)
- SLC1A4 (solute carrier family 1 member 4)
- SLC2A6 (solute carrier family 2 member 6)
- SORD (sorbitol dehydrogenase)
- SPAG4 (sperm associated antigen 4)
- SPOCK1 (SPARC (osteonectin), cwcv and kazal like domains proteoglycan 1)
- SQLE (squalene epoxidase)
- ST6GAL1 (ST6 beta-galactoside alpha-2,6-sialyltransferase 1)
- STK17A (serine/threonine kinase 17a)
- SUB1 (SUB1 regulator of transcription)
- SULT1C2 (sulfotransferase family 1C member 2)
- THBS1 (thrombospondin 1)
- VCAM1 (vascular cell adhesion molecule 1)

Gene set: LJP006 HA1E 24H-QL-XII-47-0.37
